Organism: Homo sapiens
Source: CM4AI KOLF21J CRISPRi Gene Perturbation Atlas, Harmonizome

Up-regulated genes (200):
AAGAB ABCB11 ACOD1 ADGRE1 ADIRF ADSL AFM ALX4 ANKRD63 APOE APOF ARL13A ARSH ART1 ASB2 ASCC2 ASIC3 ATP2B3 BBS5 BCL2L1 BCL7C BCO1 BTC BTK BTLA
BTNL2 BUB1B C10orf105 C11orf91 C13orf46 C20orf204 C4orf51 C5orf52 CABCOCO1 CCDC152 CCDC17 CCN6 CD209 CDH19 CDV3 CFAP73 CHRDL2 CHRFAM7A CHST5 CIB3 CITED1 CLDN1 CLDN16 CLDN9 CLEC18A
CMTM8 COL22A1 COL28A1 CSAG2 CXCL14 CYBB CYP1A2 CYP2A6 CYP2C18 DEFB107B DNAJC22 DPPA4 EBF3 EFCAB9 EPOP ERAP2 ERFE FA2H FAM169A FBXO8 FCN3 FLT4 FMO1 FOLR1 GBX2
GFRAL GMNN GNA15 GPR21 GRAMD2A GTPBP4 GYPB HARS1 HEPACAM HES7 HIF1A HORMAD1 IFT25 IGFBP7 IL2RA IL31RA INHBB KANTR KCNJ1 KDELR3 KLHL30 KLHL42 LOC122319696 LRRC74B LRTM2
LTB MAL MAPK11 MARCHF4 MC1R MCM4 MMP3 MOGAT3 MRLN MUC16 MUC5B MYH7B MZB1 NANOS2 NAT2 NOG NOS2 NUTM2B OLFML1 OOSP1 OPN4 OR14A2 OR2AG1 OR2B6 OR52N2
OR8H1 OSGIN1 P3H1 PLA2G2C PMCH PNLIPRP1 PPP1R3G PRB2 PRDM12 PRSS50 PTDSS2 PTH2 RAPSN RAVER1 RBBP8NL RPS23 RPS28 RSPH10B RTL9 S100Z SCGN SCN10A SEL1L2 SELENOH SERPINA5
SEZ6L SIGLEC5 SIGLEC9 SLC22A11 SLC45A2 SLC47A1 SLC4A4 SLC5A9 SLC6A2 SNRPC SNTG2 SOST SOSTDC1 SPACA9 SPARC SPDYC SPINT1 SPINT3 SPRED3 SRSF6 STMN2 TBC1D10C TBC1D13 TBC1D3I TCF21
TDG TEKT1 TEKT5 TENT5D TGM4 TGM7 TM2D2 TMEM86A TNFRSF9 TNIP3 TRAPPC2B TRIM29 TRIM73 TRIM74 TRMT10A TTC16 UCN VN1R1 VN1R2 VTCN1 VWA7 WEE2 WFDC10A ZFP92 ZNF292

Silenced gene: PRDM11
